Organism: Mus musculus
Source: Enrichr library Gene Perturbations from GEO
Set type: genes differentially expressed after knockdown, knockout, mutation or overexpression of the named gene
Resource: http://www.ncbi.nlm.nih.gov/geo/

Up-regulated or higher (313):
Cyp24a1, Psmb7, Isoc2a, Tmem120a, Apeh, Slc7a7, Gstz1, Mfn2, Eef1a1, Oaz1-ps, Eif1b, Eef1g, Plekhb2, Tnfaip8, Gabarapl1, Inmt, Pim3, Cox7a2l, Herpud1, Aqp1, Selenos, Slc12a1, Tmt1a2, Adh1, Fbp1,
Scp2, Fam162a, Suclg1, Ndufs3, Mgst3, Hsph1, Ccn2, Nme2, Ech1, Slc5a2, Rpl18a, Cyp2d26, Adk, Cryab, Pah, Eif3f, Sdc4, Hibadh, Tuba1b, Ndufa6, Oxct1, Dstn, Psmc3, Tcn2, Rps5,
Ndufa11, Spr, Rplp1, Psenen, Cotl1, Slc25a3, Mfsd1, Fcgrt, Eif4h, Ctnna1, Atp5mf, Ass1, Rpl36al, Wasl, Szrd1, Higd2a, Slc22a13, Ascc1, Cd74, Rpl9, Rnf187, Ndufv2, Fah, Chordc1, Akr1a1,
Slc5a12, Mrps24, Igfbp5, Cyp2c23, Itprid2, Spink8, Bdh2, Ca14, Angptl7, Nat8f1, Fxyd6, Gfer, Arln, Supt4b, Arhgap24, Spp2, Tacstd2, Cyp2e1, Hsd3b4, Aif1l, Fmo1, Plscr2, Aldoa, Atp6v1b2, Rps9,
Rnase4, Ak4, Chpt1, Cyb5a, Cox6a1, Pdzk1ip1, Eci1, Bcl6, Cmbl, Nox4, Hint2, Mccc2, Acy3, Acy1, Gm12816, Acss1, Atp5po, Arpc3, Bag3, Gsta2, Hnrnpab, Ttc36, Comt, Slc34a1, Glrx5,
Get3, Stip1, Akr1b1, Phpt1, Uqcr10, Rps2, Gpx1, Mrpl37, Cyp4b1-ps2, Isca1, Cct4, Snx18, Atp6v1d, Psmb4, Gm6988, Cldn10, Sord, Dgat2, Khk, Adipoq, Rps24, Clec2d, Rida, Dcxr, Cyp2d9,
Cdh16, Cyp4b1, Gsta3, Lzts3, Cyba, Hikeshi, Stard10, Uba52, Klk1b4, Pdia3, Hspa9, Aamdc, Alas1, Jtb, Hsp90b1, Galnt11, Xylb, Zfyve21, Gabarap, Ybx1, Ces1d, Rpl28, Pdha1, Cdk5rap1, Mapk14,
Gstm1, Coasy, H2ac19, Ppp1r1a, Park7, Csrp1, Etfb, Rps7, Aldh4a1, Nmrk1, Adipor1, Dnase1, Ndufb8, Ren1, Rps16, Psmb6, Ccs, Rpl18, Rpl27, Sdhb, Tmem242, Hspe1, Prdx2, Sgk1, Igf2,
Gde1, Atp1b3, Bag1, Cyb5b, Kng2, Rab2a, Cox4i1, Ifitm2, Rab3ip, Cfd, Prdx5, Klhdc10, Tubb4b, Ostf1, Sult1c2, Cul3, Atp1b1, Rps19, L2hgdh, Cbr1, Gsto1, Snrpd2, Rragc, App, Ftl1,
Pbld2, Morf4l1, Tmem14c, Atp5f1c, Ca3, Rpl7a, Lsm4, Gadd45g, Ttr, Urod, Ppp2cb, Ubb-ps, Aldh2, Nudt19, Slc51a, Prelid3b, H2-Ab1, Acaa1a, Cdo1, Cox5b, Keg1, Tmem59, Alpl, Cebpd, Napsa,
Cox6a2, Rpl24, Mocs2, Xlr4a, Itpr1, Ugt3a2, Coa6, Slc13a2, Hpd, Mrpl12, Uqcrc1, Enpp5, Bkgd, Rps26, Pigq, Mrps23, Eci3, Folr1, H1f2, Prss8, Rps11, Timm17a, Abhd16a, Ppia, Gdpd3,
Cela1, Tmbim6, Abhd17a, Tmem50a, Nudt4, Miox, Slc27a2, Nipsnap1, Slc47a1, Ccnd1, Dusp1, 2210419D22Rik, Ugt1a10, Ndufa13, Wnk4, Rps3, Iscu, Hmgn1, Dpep1, Fabp3, Slc6a8, Cldn2, Hspa8, Cd81, Camk2n1,
Rhob, Cyp2a5, Rps6, Wsb2, Dbp, Uqcrh, Gpx3, Sap30, Sgk2, Rpl10a, Rnf5, Cyp2d12, Glo1

Down-regulated or lower (287):
2310022B05Rik, Acadm, Acly, Acot13, Acot7, Acp6, Adat2, Agrn, Agtrap, Akr1c18, Alad, Aldob, Amn, Anapc13, Ap1b1, Aplp2, Aprt, Por, Arg2, Arl8a, Arpc2, Arpc5, Asah1, Atp1a1, Atp5f1b,
Atp5if1, Atp6ap1, Aurkaip1, Bgn, Bhlhe40, Bhmt2, Bnip3l, Bsnd, Ccdc198, Ccl28, Cd164, Cd59a, Cdhr5, Ces1f, Chchd1, Chchd10, Cish, Cltrn, Col4a1, Copa, Copb2, Cops8, Cops9, Cox5a, Cox6c,
Coxfa4, Cpt2, Csrp2, Cstb, Ctsb, Ctse, Cyp2a4, Dab2, Dbi, Ddah1, Defb1, Degs1, Dio1, Dmac1, Dtnbp1, Dynlt3, Edf1, Ehhadh, Eif3d, Eif4a2, Erp29, Errfi1, Esd, Etfa, F13b,
F2r, Fads1, Fam107a, Fam98a, Fars2, Gapdh, Gbp3, Gcnt1, Gldc, Gm10029, Gm15834, Grhpr, Gspt1, Gstm5, Guca2b, H2ac10, H2ac20, H2bc11, H2bc6, H2bc9, H3f3b, Hadhb, Hat1, Havcr1, Hbb-bs,
Hbb-bt, Hdgf, Hdc, Hint1, Hmgcs2, Hnf4a, Hp1bp3, Hsd11b1, Hsd17b4, Hyal2, Idh2, Ifitm3, Igfals, Irf2, Irgm1, Irx3, Itgb6, Bri3, Ivns1abp, Kap, Kcnk1, Kl, Klf9, Klhdc2, Klk1,
Klk1b22, Klk1b26, Klk1b27, Lamp1, Laptm5, Ldha, Lgals3, Lpl, Lrp2, Lrpap1, Ly6a, Ly6f, Lypla2, Med28, Mep1a, Mfge8, Mgp, Micos13, Mien1, Mpv17l, Mrpl2, Mrpl33, Mrpl50, Mrps17, Mrps34,
mt-Atp6, mt-Co2, mt-Cytb, mt-Nd1, mt-Nd4, mt-Nd4l, Mt1, Psap, Myl12b, Nbdy, Ndufa1, Ndufa3, Ndufb10, Ndufb3, Ndufb5, Ndufc1, Nit1, Nme7, Npm1, Nptn, Nrep, Nt5c, Nuak2, Osbpl9, P4hb,
Pck1, Pdap1, Pex19, Pgp, Phactr4, Phb2, Pigbos1, Pigx, Plau, Plekhm2, Pnpla2, Polr1c, Polr2l, Pomp, Ppa1, Ppib, Ppic, Ppif, Ppp2ca, Prelp, Psmc2, Pvalb, Pxmp4, Rab5c, Rbp1,
Rgl1, Rnaset2b, Rnf181, Rnu6, Rpe, Rpl26, Rpl3, Rpl35, Rpl37, Rpl38, Rpl39, Rpl41, Rps12, Rps12-ps24, Rps14, Rps15, Rps21, Rps25, Rps27l, Rps29, Rps4x, S100a10, Scamp2, Scd1, Sec11a,
Sec14l3, Serpina1f, Sfxn1, Spp1, Sh3tc1, Sh3yl1, Sif1, Skp1, Slc22a6, Slc24a3, Slc25a16, Slc25a5, Slc40a1, Slc4a4, Slc5a10, Slc5a6, Slc5a8, Slc6a18, Slc7a12, Socs2, Sod2, Spcs1, Spink1, Spint1, Spop,
Sqor, Ssr4, Stx7, Sult1d1, Sumo2, Surf4, Taldo1, Tango2, Tax1bp1, Tbca, Tfcp2l1, Thap4, Timp3, Tmbim4, Tmed10-ps, Tmem174, Tmem176b, Tnfaip1, Tpd52, Tufm, Txnip, Uap1, Ubb, Ubg, Uqcc2,
Uqcr11, Uqcrc2, Vdac1, Vil1, Wbp1l, Wbp2, Wfdc15b, Wfdc2, Wwc2, Ypel3, Ywhaz, Zfp36l1

Gene set: Cldn16 Deficiency mouse GSE19961 sample 1176
Study: GSE19961
